Streptozotocin-3000 uM in DMSO-Rat-Primary rat hepatocytes-0.67d
Rattus norvegicus, Enrichr library DrugMatrix

Set type: genes differentially expressed in rat or human cells and tissues after a compound
Resource: https://ntp.niehs.nih.gov/drugmatrix/

Up-regulated or higher (351):
A2m, Acads, Acsl1, Acsl4, Adam15, Adm, Agrn, Agt, Akr1a1, Anapc5, Ankrd13c, Anxa5, Aox1, Ap2m1, Apoa1, Apoa2, Apoa5, Apoc1, Apoe, Arf4, Arhgef7, Arl1, Arl8b, Armc10, Atf3,
Atp1b3, Atp5f1c, Atp5mc2, Atp5po, Atp6ap2, Atp6v1a, Atp6v1c1, Azgp1, Bag3, Baz1b, Bmp1, Bms1, Bri3, Btf3, Btg2, Bzw1, C1h11orf98, C1qbp, Ca3, Carhsp1, Ccdc86, Ccl2, Ccn2, Ccz1, Cd14,
Cd2ap, Cd63, Cdc42, Cdh17, Cdv3l1, Cfl1, Chordc1, Cib1, Cisd1, Cisd3, Clta, Clu, Cmc1, Coa5, Cog2, Col4a1, Comt, Copb2, Cops9, Cr1l, Creld2, Cstb, Ctsl, Cxcl1, Cxcl9,
Cyb5a, Cycs, Cyp26b1, Cyp2c11, Cyp2c22, Cyp2c6, Cyp51, Ddi2, Ddx39a, Ddx50, Dennd5a, Depp1, Dio3, Dnaja2, Dnpep, Dohh, Dot1l, Dsp, Dusp3, Dync1i2, Eef1g, Egln1, Ehd1, Ei24, Eif2b4,
Eif2s1, Eif2s2, Eif4a1, Eif4e2, Eif4g2, Eif5, Epcam, Esam, Fads3, Fam162a, Fam91a1, Fcgrt, Fetub, Fkbp11, Flna, Fmo5, Fnbp4, Furin, G3bp2, Gabarap, Gbe1, Gc, Gfer, Gnptg, Gpnmb,
Grhpr, Grpel1, Gstp1, Guk1, Hbs1l, Hmga2, Hmgn1, Hmox1, Hnrnpm, Hp, Hprt1, Hspa5, Iars1, Ibsp, Ilk, Immt, Inhbe, Isyna1, Itm2c, Itpa, Jkamp, Jpt2, Kcna2, Kdelr2, Klf6,
Pnp, Kmt5c, Lamtor1, Larp7, Lgals3, Lmbrd1, LOC100910973, LOC685548, Lrrc42, Ltap1, Lurap1l, Lypla2, Macroh2a1, Manf, Map2k5, Mapk6, Marcksl1, Mat2b, Mbd3, Mfge8, Mfn2, Mrfap1, Mrpl17, Mrpl41, Msmo1,
Mterf4, Mtmr11, Myadm, Myh9, Nap1l4, Ncln, Ndufa5, Ndufb7, Nedd4, Nedd8, Nek9, Nfe2l2, Ninj1, Nit1, Nme1, Nme2, Npc2, Nptxr, Nubp1, Nup37, Orm1, Osbpl9, Osgin1, Ostf1, P4hb,
Parp2, Pdia3, Pdlim1, Pdlim5, Pdrg1, Pecr, Perp, Pgam1, Pgap6, Pi4ka, Pitpnb, Pkp2, Plat, Plcg1, Plin3, Pmpca, Pnrc1, Pole4, Polr2g, Polr3a, Popdc2, Ppa1, Ppfibp1, Ppif, Ppp1ca,
Prdx2, Prelid1, Prkci, Prph, Prps1, Prr13, Psma1, Psma4, Psma6, Psmb3, Psmb4, Psmc1, Psmd2, Psmd3, Psmd4, Psme1, Psme2, Pts, Pttg1ip, Puf60, Pum3, Rab11fip5, Rab6a, Rack1, Rars2,
Rbm10, Rbp1, Reep6, Retsat, Rexo4, RGD1565157, Rmi1, Rnf19a, Rnps1, Rpl21, Rpl32, Rpl6, Rps10, Rps11, Rps17, Rps3a, Rrp7a, Rufy1, S100a10, S100a16, Sdf2l1, Serpina10, Serpinb9, Sert1, Sertad1,
Sgta, Skic8, Slain2, Slc16a3, Slc25a3, Slc2a1, Slc31a2, Slc38a2, Slc40a1, Slpi, Smad5, Smox, Snrpel1, Snx5, Sod2, Spcs3, Spp2, Sptbn1, Srsf11, Srxn1, Ssr2, Stap2, Stat3, Stmn1, Sub1,
Swi5, Tacr1, Tagln, Tagln2, Tbca, Tceal9, Tecpr1, Tes, Tgif1, Tgm2, Tgoln2, Timm8a1, Tln1, Tmed10, Tmem222, Tmem223, Tmem43, Tmem50a, Tmod3, Tnfrsf12a, Top1, Tprg1l, Tpt1, Trak2, Trappc10,
Tsc22d1, Tsku, Ttc13, Tuba1b, Tubb4b, Txn1, Ube2g2, Ube2j2, Ube2z, Ubqln1, Ubr7, UGT1A6, Uqcrh, Urod, Usp33, Vdac2, Vegfa, Vps11, Vps72, Wbp2, Wdr1, Wfdc2, Wsb2, Ypel3, Yrdc,
Zwint

Down-regulated or lower (249):
Anpep Cth Csde1 Ndufb5 Clcc1 Cops4 Prdx1 Tars1 Pacc1 Enpp3 Akr1c14 Rbbp7 Acaa2 Tmem134 Bola3 Kansl1l Ldha Eif4e Xpo1 Dhrs7 Selenbp1 Mrps23 Ak3 Ran Bkgd
Golga7 Glod5 Cox7b Slc3a2 Alb Rps19 Hadhb Akr7a3 Bcap31 Hadh Havcr1 Hnrnpa1 C3 Cxcl11 Nae1 Cdc50a Park7 Il1rap Pgk1 Cyp2e1 Bckdhb Ptpn11 Rnf10 Rnase4 Cacybp
Tfam Cul3 Sdhb Cideb Gstm1 Gsta3 Camk2g Anapc11 Ammecr1l Tram1 Tsen34 Minpp1 Rpl10 Pah Camk2n1 Adtrp Pmvk Tspan3 Pccb Alkbh3 Tmem14c Serpina3c Pon1 Ugdh Hnrnpf Tmem183a
Rnf130 Tm4sf4 Micos10 Dnajc15 Mal2 Serpina3n Arhgef18 C5h1orf174 Timm10 Lamtor4 Nrep Manba Rnf7 Rab17 Fabp1 Rida Ptgr1 Ahcy Nlgn2 F10 Ugp2 Mogs Cops6 Tmem256 Tmem150a
Ephx1 Fahd2a Mrpl14 Sorbs2 Sypl1 Kpna3 Psmb10 Ctsf Zfx Arl6ip5 Cyp3a18 Tdrd7 Zfp36l1 Ube2l6 Wdr83os Itih3 Rpl23 Selenof Gsta2 Ces1c Plrg1 Yme1l1 Scamp4 Gars1 Hsd17b6
Hsd3b7 Sft2d2 Bin1 Uqcrc2 Babam2 RGD1564906 Sec22b Calm2 Pgrmc1 Rpsa Mpc1 Pigr Gstt3 Rtcb Banf1 Serp1 Srsf5 Rpl12 Vmp1 Rnh1 Cks2 Grn Cyp2a2 Plg Mgat3
Gnai3 Snx3 Aasdhppt Rpl10a Mst1 Cog3 Kgd4 Ugt2b15 Fth1 Cfi Med20 Acta2 Ldhal1 Hrg Litaf Cpb2 Npm1 Lcn2 Aldh3a2 Ndufb10 Sdcbp Gtf2h5 Naxd Mrpl28 Atp5mc3
Hspe1 Oxa1l Tmem41a C13h1orf115 Ppm1b Zfp688 Dynll2 Vtn Cp Masp2 HSD3B Hmgn3 Pcbp1 Rpl39 Chchd3 Mrpl53 Cdo1 Cyp3a23-3a1 U2surp-ps1 Sod1 Hibadh Mrpl16 Selenop Hspa8 Gjb1
Mrps33 Pfdn1 Fam111a Bsg Apoo Dmac2 Tmem128 Skap2 Arpin Psat1 Slc48a1 Rarres2 Hikeshi Slc35f5 Rab5if Fbxo7 Hsbp1 Tmed2 Timm13 Psma5 Snrpd1 Dstn Itih4 Slc4a4 Atp5f1a
Stx4 Mtus1 Actl6a Comtd1 Kdelr1 Phpt1 Psmb7 Adora1 Rbis Phb2 Anapc1 Urah Cox7a2l Cpq Arpc1a Pold4 C18h18orf32 Hcfc1r1 Fam107b Rps20 Rps5 Rexo2 Churc1
